BRD-K28180706_4-chloro-N-{4-[2,2,2-trifluoro-1-hydroxy-1-(trifluoromethyl)ethyl]phenyl}benzamide_MCF7_24.0_h_10.0_um
Homo sapiens, Harmonizome dataset LINCS L1000 CMAP Signatures of Differentially Expressed Genes for Small Molecules

Set type: small molecule perturbation
Association: gene-small molecule associations by differential expression of gene following small molecule perturbation
Measurement: gene expression by L1000 assay

Increased expression (67):
1060P11.3 ANPEP ASPN AZGP1 CALR CKAP4 COL6A2 DAXX DLK1 EDEM3 EMX2 ENPEP ENTPD1 ESR1 FABP6 GOLM1 GPR161 HBE1 HHEX HOMER3 HOXB2 HOXB6 HSPA2 KRT23 LOC100286895
LRIG1 MAMLD1 MEX3D MICAL2 MMP11 MXI1 NFE2 NIBAN1 NID1 OLFML2A PACSIN3 PDIA3 PEG3 PLK2 PTK7 RAMP1 RBP1 RELB RGCC RGS4 RNASE1 SAT1 SCGB1D2 SCGB2A1 SERPINA1
SERPINA3 SERPINB9 SLC6A8 SPON2 STC1 TCF7L2 TGFA TLK2 TMEM158 TNFSF10 TRIB2 TUBB2A TYMP VEGFA VNN1 WNT5A XIST

Decreased expression (151):
GET1, LACTB2, AGTR1, PTGER4, SPARC, ERBB3, HDGFL3, ACBD3, TUFT1, TFPI2, TGFBR2, MGLL, FOLR1, MET, ITM2A, GPNMB, CTTN, NRIP1, IGKC, FAM30A, DLD, XPO7, CCN3, GHR, CDK4,
EFEMP1, CXCL14, DCK, MYO5C, STOM, SIK1, LDHB, NR4A1, CCL19, FERMT1, AREG, EIF5A, IL18, SFN, SLC25A46, SLC25A4, GPR137B, MCOLN1, PRKAR1A, C7, PTGDS, PAICS, GTPBP8, KRT14, COL4A3,
CXCL12, HACD2, NPC1, YWHAZ, TOB1, OLFM1, G3BP1, ADAMTS1, HOPX, SLC27A2, TXNDC9, GGH, CCNE2, RIT1, CPB1, SMAD7, TSPAN13, GPX3, G0S2, ADH1B, S100A13, PLCB4, REEP5, IDI1, MEGF9,
SF1, NFIB, ANGPT1, CXCL9, IGLL1, HPRT1, DYNLT3, PIK3R1, TLE1, PBK, POLR2K, CFH, SLC16A7, CD24, TIGAR, KIF2C, ACSL3, ATP6V1G1, AQP3, SEMA3C, ANXA3, CSTA, UBL3, LPIN1, TSPAN8,
TOP2A, CDKN1B, RAB40B, TM4SF1, GMNN, APOD, ADI1, ALDH3A1, BCAT1, AKR1C1, MPZL1, KYNU, CETN3, CCND2, PCNA, GNPTAB, HMGCS1, MAPK1IP1L, NPDC1, ATF1, LUM, AKR1C2, TMEM50B, MRPS30, TRAM1,
SELENOP, FHL1, TIMP4, SLC39A4, USP1, ZEB2, SLIT2, CYP1B1, C6orf62, C1QB, INSIG1, USP22, APPBP2, SPATA20, PRPF4, DNAJB1, EBNA1BP2, CHMP4A, LYPLA1, COCH, SCNN1A, GPSM2, DMAC2L, GSPT2, SC5D,
FABP5
